Organism: Homo sapiens
Source: Harmonizome dataset DeepCoverMOA Drug Mechanisms of Action
Set type: drug perturbation
Association: gene-small molecule associations by differential expression of gene following small molecule perturbation
Measurement: protein expression by mass spectrometry

High expression (97):
C18orf32, TPM4, TPM3, CELSR3, TMUB1, COL12A1, CYB5B, CCDC90B, PIP, COL18A1, TPM2, TNFRSF1A, CERK, FRMPD3, MCL1, COPS4, ATP6V0D1, ZNF543, HAUS1, COPE, ERICH5, SREBF1, TPM1, STMN1, CCDC57,
ODC1, RNF185, TCEAL8, EIF3K, VPS37B, BRF2, CENPH, ECI1, HAUS4, RIMOC1, ATXN7L3B, TTLL4, TTC7A, RASSF3, FAM241B, ZFAND5, COPZ1, BRK1, GLTP, COQ9, SF3B5, FAM161A, COQ4, CEP55, FAT1,
SARAF, CACUL1, PITX2, VPS28, ELOF1, DERPC, HIKESHI, MRPL54, COMMD3, SPAG5, JPT1, MTX2, SP100, REX1BD, CCNDBP1, DNAJB4, PEF1, PTRHD1, GCLM, TCP11L1, ARPP19, CARD19, TTC19, RXYLT1, COMMD5,
ACY1, GPBP1, ATF6B, MBP, BLOC1S2, TTC9C, UXT, ABHD11, PSRC1, UBXN8, TPBG, GINS2, PEX14, MED30, DAP, NAA20, UBE2J1, NUCB2, RCBTB1, SYNE4, UBQLN2, RTRAF

Low expression (100):
KMT2B NPHP3 CRYBG2 KSR2 MARCHF7 ADCY10 SHANK2 UBE3B ADAM22 SLC6A6 FTH1 MSRB2 DOP1A FBXL4 CMC1 ENO1 HRH1 VAMP8 CPAP TLL2 ABHD17C PRAF2 KLK6 SIDT2 QSOX2
NR1D2 C1orf52 PTPRD CEP112 RNFT2 CBFA2T2 NEB MT2A RGN RAB20 PEX13 TACSTD2 TRAM2 MED4 MT1L HES1 TLE1 MT1X FSTL3 MT1F ZNF2 CKM ELF3 PRKCSH CYP24A1
TMBIM6 ITGAM PAQR7 MARCHF6 CD63 TOR4A HM13 NLGN2 RDH11 AOC1 LSM8 AGPAT4 RETREG1 ERAP1 RGL3 ZFP62 CNPY2 NDUFS6 MT1E REEP5 CLCN3 SDC4 SLC41A3 ANAPC11 HMGCR
PFKFB1 DOLPP1 SLC19A2 PDLIM1 PIEZO1 RER1 GTF2A1 HAS3 SMAD1 ZDHHC23 CNTNAP3 RNF170 TOR3A ANGPTL4 IGSF8 EI24 TMEM68 LPCAT4 SHPRH DHRS3 PLAUR IGFBP6 SLC38A12 WSB2 FAM8A1

Gene set: UK 383367
Link: https://pubchem.ncbi.nlm.nih.gov/compound/9818682
